# LJP005 MCF7 24H-NVP-BEZ235-0.37

Organism: Homo sapiens
Source: Enrichr library LINCS L1000 Chem Pert
Set type: genes differentially expressed after treatment with a drug or compound
Resource: https://clue.io/

Up-regulated or higher (125):
AMIGO2, APOD, AREG, ATF4, ATP9A, BIK, BTG1, CALCOCO1, CAMLG, CCNG1, CCNG2, CD200, CD44, CDK19, CDKN1B, CLDN4, CREBL2, DIAPH2, DUSP5, EIF3D, EIF3E, EIF3F, EIF3H, EIF3L, EIF4B,
ERBB3, ETHE1, FGF13, FOXO3, FOXO4, FXR1, GAS6, GOLGA8A, GPNMB, GRB7, GRN, GSN, GUSBP3, GYPC, H2AC25, H2AC6, HBP1, HDAC5, HERPUD1, HES1, HMOX1, HOOK2, HSD17B11, ICA1, IER5,
IFITM1, IGBP1, INPP4B, KCNN4, KDM5B, KLHL24, LETMD1, LXN, MAFF, MAP2K5, MKRN1, MVP, MXI1, MYLIP, N4BP2L1, NAP1L1, NBR1, NCK2, NDRG1, NEAT1, NOP53, NPDC1, NR4A2, NSA2, NUPR1,
ORAI3, PAWR, PDGFA, PDGFD, PGLS, PIK3IP1, PLAU, PNRC1, POLR1D, PTGS2, QARS, RALGDS, RAP1GAP, RARRES1, RGS10, RNASE1, RND3, RPL15, RPL31, RPL36, RPL38, RPS11, RPS14P3, SAT1, SCNN1A,
SELENOP, SERPINF1, SFRP1, SH3BGRL, SMYD2, SNCA, SNHG32, SNX11, SOCS2, SOX4, ST6GALNAC2, TFAP2C, TMEM140, TNFSF10, TNS3, TPP1, TSPAN31, TXNIP, UBXN1, VAT1, WDR45, YPEL5, ZMAT3, ZNF277, ZNF91

Down-regulated or lower (102):
- ABCD3 (ATP binding cassette subfamily D member 3)
- ACAT2 (acetyl-CoA acetyltransferase 2)
- AGT (angiotensinogen)
- ALDH3A2 (aldehyde dehydrogenase 3 family member A2)
- ANP32E (acidic nuclear phosphoprotein 32 family member E)
- ASF1B (anti-silencing function 1B histone chaperone)
- ATAD2 (ATPase family AAA domain containing 2)
- ATP1B1 (ATPase Na+/K+ transporting subunit beta 1)
- CALM1 (calmodulin 1)
- CCNA2 (cyclin A2)
- CCNE2 (cyclin E2)
- CCT2 (chaperonin containing TCP1 subunit 2)
- CDC25A (cell division cycle 25A)
- CDC42 (cell division cycle 42)
- CDC45 (cell division cycle 45)
- CDC6 (cell division cycle 6)
- CDK1 (cyclin dependent kinase 1)
- CENPN (centromere protein N)
- CHEK2 (checkpoint kinase 2)
- CHORDC1 (cysteine and histidine rich domain containing 1)
- CSE1L (chromosome segregation 1 like)
- DCXR (dicarbonyl and L-xylulose reductase)
- DHFR (dihydrofolate reductase)
- DLD (dihydrolipoamide dehydrogenase)
- DONSON (DNA replication fork stabilization factor DONSON)
- DSCC1 (DNA replication and sister chromatid cohesion 1)
- DTL (denticleless E3 ubiquitin protein ligase adapter)
- EBP (EBP cholestenol delta-isomerase)
- ELAVL1 (ELAV like RNA binding protein 1)
- ENO1 (enolase 1)
- EPHA3 (EPH receptor A3)
- EXO1 (exonuclease 1)
- FABP5 (fatty acid binding protein 5)
- FABP7 (fatty acid binding protein 7)
- FAH (fumarylacetoacetate hydrolase)
- FANCI (FA complementation group I)
- FEN1 (flap structure-specific endonuclease 1)
- FGFR3 (fibroblast growth factor receptor 3)
- GALE (UDP-galactose-4-epimerase)
- GBP1 (guanylate binding protein 1)
- GINS1 (GINS complex subunit 1)
- GINS2 (GINS complex subunit 2)
- GLIPR1 (GLI pathogenesis related 1)
- GLRX2 (glutaredoxin 2)
- GMNN (geminin DNA replication inhibitor)
- HSPB8 (heat shock protein family B (small) member 8)
- HSPD1 (heat shock protein family D (Hsp60) member 1)
- ICMT (isoprenylcysteine carboxyl methyltransferase)
- IMPA2 (inositol monophosphatase 2)
- LMNB1 (lamin B1)
- MCM10 (minichromosome maintenance 10 replication initiation factor)
- MCM2 (minichromosome maintenance complex component 2)
- MCM3 (minichromosome maintenance complex component 3)
- MCM4 (minichromosome maintenance complex component 4)
- MCM5 (minichromosome maintenance complex component 5)
- MCM6 (minichromosome maintenance complex component 6)
- MCM7 (minichromosome maintenance complex component 7)
- MELK (maternal embryonic leucine zipper kinase)
- MME (membrane metalloendopeptidase)
- MYBL2 (MYB proto-oncogene like 2)
- NAT1 (N-acetyltransferase 1)
- NCAPD3 (non-SMC condensin II complex subunit D3)
- NEFH (neurofilament heavy chain)
- ODC1 (ornithine decarboxylase 1)
- OIP5 (Opa interacting protein 5)
- PBK (PDZ binding kinase)
- PCNA (proliferating cell nuclear antigen)
- PNP (purine nucleoside phosphorylase)
- POLE2 (DNA polymerase epsilon 2, accessory subunit)
- PPIF (peptidylprolyl isomerase F)
- PPP2R1B (protein phosphatase 2 scaffold subunit Abeta)
- PRDX2 (peroxiredoxin 2)
- PSAT1 (phosphoserine aminotransferase 1)
- RAB5IF (RAB5 interacting factor)
- RAD51 (RAD51 recombinase)
- RANBP1 (RAN binding protein 1)
- RFC2 (replication factor C subunit 2)
- RFC3 (replication factor C subunit 3)
- RRM1 (ribonucleotide reductase catalytic subunit M1)
- RRM2 (ribonucleotide reductase regulatory subunit M2)
- SKP2 (S-phase kinase associated protein 2)
- SLC47A1 (solute carrier family 47 member 1)
- SMC2 (structural maintenance of chromosomes 2)
- SMCO4 (single-pass membrane protein with coiled-coil domains 4)
- SORD (sorbitol dehydrogenase)
- SPC25 (SPC25 component of NDC80 kinetochore complex)
- SRM (spermidine synthase)
- SSR1 (signal sequence receptor subunit 1)
- SUV39H1 (SUV39H1 histone lysine methyltransferase)
- TFDP1 (transcription factor Dp-1)
- TIPIN (TIMELESS interacting protein)
- TK1 (thymidine kinase 1)
- TMPO (thymopoietin)
- TRIP13 (thyroid hormone receptor interactor 13)
- TUBA4A (tubulin alpha 4a)
- TUBB2A (tubulin beta 2A class IIa)
- TUBB6 (tubulin beta 6 class V)
- TUBG1 (tubulin gamma 1)
- TYMS (thymidylate synthetase)
- UCHL5 (ubiquitin C-terminal hydrolase L5)
- VRK1 (VRK serine/threonine kinase 1)
- ZWINT (ZW10 interacting kinetochore protein)
